Organism: Homo sapiens
Source: Harmonizome dataset Tahoe Therapeutics Tahoe 100M Perturbation Atlas
Set type: drug perturbation
Association: gene-drug perturbation associations by differential expression of gene following drug perturbation
Measurement: gene expression by RNA-seq

Increased expression (100):
- RPS4Y1 (ribosomal protein S4 Y-linked 1)
- THBS1 (thrombospondin 1)
- NPM1 (nucleophosmin 1)
- PTK2 (protein tyrosine kinase 2)
- CTNNB1 (catenin beta 1)
- DENND4A (DENN domain containing 4A)
- NAA15 (N-alpha-acetyltransferase 15, NatA auxiliary subunit)
- HSPA8 (heat shock protein family A (Hsp70) member 8)
- TFRC (transferrin receptor)
- MKLN1 (muskelin 1)
- SNRNP200 (small nuclear ribonucleoprotein U5 subunit 200)
- HNRNPC (heterogeneous nuclear ribonucleoprotein C)
- HNRNPL (heterogeneous nuclear ribonucleoprotein L)
- BRD2 (bromodomain containing 2)
- OSBPL9 (oxysterol binding protein like 9)
- HERPUD1 (homocysteine inducible ER protein with ubiquitin like domain 1)
- YWHAE (tyrosine 3-monooxygenase/tryptophan 5-monooxygenase activation protein epsilon)
- ETV3 (ETS variant transcription factor 3)
- CYRIB (CYFIP related Rac1 interactor B)
- SPOCK1 (SPARC (osteonectin), cwcv and kazal like domains proteoglycan 1)
- USP15 (ubiquitin specific peptidase 15)
- NUP93 (nucleoporin 93)
- EIF1 (eukaryotic translation initiation factor 1)
- MYL6 (myosin light chain 6)
- NEK7 (NIMA related kinase 7)
- SIK3 (SIK family kinase 3)
- SCFD1 (sec1 family domain containing 1)
- EIF4A3 (eukaryotic translation initiation factor 4A3)
- ELOVL5 (ELOVL fatty acid elongase 5)
- EEF1A1 (eukaryotic translation elongation factor 1 alpha 1)
- FLNB (filamin B)
- PTGES2 (prostaglandin E synthase 2)
- PUM1 (pumilio RNA binding family member 1)
- NXF1 (nuclear RNA export factor 1)
- NUDT21 (nudix hydrolase 21)
- SOD2 (superoxide dismutase 2)
- ELOA (elongin A)
- ZFAT (zinc finger and AT-hook domain containing)
- EXT1 (exostosin glycosyltransferase 1)
- HNRNPDL (heterogeneous nuclear ribonucleoprotein D like)
- AMFR (autocrine motility factor receptor)
- RPS7 (ribosomal protein S7)
- SMAD2 (SMAD family member 2)
- PPP3CA (protein phosphatase 3 catalytic subunit alpha)
- DHX38 (DEAH-box helicase 38)
- FOSB (FosB proto-oncogene, AP-1 transcription factor subunit)
- RPRD1B (regulation of nuclear pre-mRNA domain containing 1B)
- ARF4 (ARF GTPase 4)
- RPS6KC1 (ribosomal protein S6 kinase C1)
- P4HB (prolyl 4-hydroxylase subunit beta)
- GRB10 (growth factor receptor bound protein 10)
- MAPK8 (mitogen-activated protein kinase 8)
- MYO1B (myosin IB)
- NFKBIZ (NFKB inhibitor zeta)
- PPP1R15A (protein phosphatase 1 regulatory subunit 15A)
- DSCAM (DS cell adhesion molecule)
- RPL3 (ribosomal protein L3)
- UIMC1 (ubiquitin interaction motif containing 1)
- TPD52 (tumor protein D52)
- CDC50A (cell division cycle 50 P4-ATPase accessory subunit A)
- FLNA (filamin A)
- GRB14 (growth factor receptor bound protein 14)
- CAB39 (calcium binding protein 39)
- ABTB2 (ankyrin repeat and BTB domain containing 2)
- BCAR3 (BCAR3 adaptor protein, NSP family member)
- HGS (hepatocyte growth factor-regulated tyrosine kinase substrate)
- HUWE1 (HECT, UBA and WWE domain containing E3 ubiquitin protein ligase 1)
- KPNA1 (karyopherin subunit alpha 1)
- KANK1 (KN motif and ankyrin repeat domains 1)
- CHN1 (chimerin 1)
- SAR1A (secretion associated Ras related GTPase 1A)
- CTNNBL1 (catenin beta like 1)
- IGF2R (insulin like growth factor 2 receptor)
- ZNF335 (zinc finger protein 335)
- SRSF4 (serine and arginine rich splicing factor 4)
- AGO3 (argonaute RISC catalytic component 3)
- PPP1R12A (protein phosphatase 1 regulatory subunit 12A)
- HSPA5 (heat shock protein family A (Hsp70) member 5)
- BMPR1B (bone morphogenetic protein receptor type 1B)
- AUH (AU RNA binding methylglutaconyl-CoA hydratase)
- RPL34 (ribosomal protein L34)
- KAT6B (lysine acetyltransferase 6B)
- MTMR3 (myotubularin related protein 3)
- GPATCH8 (G-patch domain containing 8)
- RPL32 (ribosomal protein L32)
- BLZF1 (basic leucine zipper nuclear factor 1)
- PTTG1IP (PTTG1 interacting protein)
- CLIP4 (CAP-Gly domain containing linker protein family member 4)
- COBLL1 (cordon-bleu WH2 repeat protein like 1)
- SMG7 (SMG7 nonsense mediated mRNA decay factor)
- CASC3 (CASC3 exon junction complex subunit)
- EIF4G2 (eukaryotic translation initiation factor 4 gamma 2)
- NFKBIA (NFKB inhibitor alpha)
- ATP6V1A (ATPase H+ transporting V1 subunit A)
- NR3C1 (nuclear receptor subfamily 3 group C member 1)
- SGMS1 (sphingomyelin synthase 1)
- PDIA4 (protein disulfide isomerase family A member 4)
- CKAP5 (cytoskeleton associated protein 5)
- RPS10 (ribosomal protein S10)
- ATP6V1D (ATPase H+ transporting V1 subunit D)

Decreased expression (100):
HSP90AA1, VIM, PM20D1, PDE4D, GRAMD1B, GAPDH, PABPC1, MT2A, TM4SF1, TMSB10, FTL, AKAP12, TFPI2, THSD4, PTMA, PITPNC1, KIF5B, WWOX, BIRC3, TOP2A, LANCL1, STC1, CMIP, RPLP0, GPRC5A,
NUCKS1, TBC1D8, MAP3K20, ERO1A, NR4A2, MYOF, RERE, PLOD2, HSP90AB1, RICTOR, RTN4, RPLP1, ERBIN, FGB, FNDC3B, FGG, ITGA2, TTC28, TXNRD1, RBM25, IMMP2L, DOCK5, NCEH1, ACTG1, BASP1,
MAP1LC3B, ZFHX3, KTN1, TPM3, TNPO1, PRRC2C, HSP90B1, SEMA3A, MAML3, ELL2, CALM1, MAP3K2, MIS18BP1, EDIL3, GLIS3, RRM2, PSMA7, MCL1, S100A6, CENPF, NHSL1, PTP4A1, RAD51B, SLC38A2, YWHAB,
ASPH, DST, NEBL, HMGB1, PDE8A, ACTR2, TOP1, CITED2, COXFA4L3, STAT3, LOC102724023, KMT2C, PRKDC, TPM4, RPL8, EIF5B, TFPI, FBXO11, TPX2, NQO1, PDIA3, YY1, ANXA2, HNRNPA2B1, MTDH

Gene list: Tranilast_NCI-H2030
Tranilast perturbation in NCI-H2030 cell line (Tahoe Therapeutics)
